Gene list: CRCGN014_HEPG2_3H:I22
Species: Homo sapiens
Database: Harmonizome dataset Carcinogenome Chemical Perturbation Carcinogenicity Signatures
Description: tris(2-chloroethyl) phosphate 40.2 um perturbation at 3 h in HEPG2 (Carcinogenome)
Set type: small molecule perturbation
Association: gene-small molecule perturbation associations by differential expression of gene following small molecule perturbation
Measurement: gene expression by L1000 assay

Increased expression (48):
CARMIL1 RRS1 DNM1 GPATCH8 PNKP PPARG E2F2 ADGRE5 STIMATE GPER1 ADGRG1 DDX42 MEST EVL KLHL9 NUP205 SNCA NUDT9 SEMA3G UTP3 DCUN1D2 DHX8 CHEK2 JADE2 RSPH10B2
MAGEA11 COL4A2 NGFR NDFIP1 ZDHHC6 SLC6A15 RPS6KA3 CD7 KCTD5 CS ERCC5 QTRT2 PRR3 SFRP5 RASSF8 FABP2 UCP1 MGAT4B ETS1 CDC42BPB DCAF13 PHKA1 POU3F4

Decreased expression (28):
ZNF586, SLC7A5, CNDP2, CDC20, PCNA, ADI1, ST6GALNAC2, CASP7, TLR4, MAPK13, CHMP4B, CCNB2, TLCD3A, MAP4K4, ATP6V1D, ETFB, RFC2, AKAP8, ZNF665, NRIP1, STYXL1, ZNF426, ZNF432, ZNF611, HAUS2,
FKBP10, TOP2B, TNFAIP6
